# Mir-Clip Lincrna H19-Mir-106A Iii GSE62678 2

Organism: Homo sapiens
Source: Enrichr library RNAseq Automatic GEO Signatures Human
Set type: genes differentially expressed between conditions of a GEO RNA-seq study

Up-regulated or higher (250):
KIF7, NR4A1, CLTB, SBF1, LMNA, RP11-134F2.8, PKD1, LRP1, PPP1R12C, LTBP4, PKNOX2, COL7A1, SPHK1, METRNL, PRMT6, INTS1, GNAI2, CLASRP, SCAF1, STK10, MAPK8IP1, CHTF18, ZNF358, GTF2F1, PTMAP5,
HSPA1B, LIF, SPACA6, TCAF1P1, SART1, TBXA2R, ZFP36, SMTN, BBC3, ATN1, DRAP1, SPPL2B, FBRS, NDOR1, LRRC23, DUSP1, ZC3H3, PHF23, PHRF1, BMPR1AP2, FTSJ3, CTD-2287O16.1, C9orf78, TCF25, ANKRD30BL,
ZNF628, BCAM, EPPK1, CNOT12, PDLIM7, SRPRA, CSRNP1, OSBP2, CEP170B, EEF1A2, KRT8, UBXN1, HMGN5, LYZ, SIX5, IFT54, TGFB1I1, L1CAM, NSRP1, RP11-1212A22.1, PRR12, ACAP3, STMN3, SORBS3, TGFB1,
FOXP4, SBNO2, HR, RPL36AL, CTXN1, LARP1, ZFHX3, RCN1P2, ALPK2, STX1A, RHOT2, KRT8P18, MAP1A, SUN3, PLEC, ZYX, CFAP45, BEGAIN, NUDC, PPP1R9B, DVL1, CBS, P3H3, GOLGA2, EHD1,
STK11, FTH1, EVI5L, ZNF385A, SAFB, TNK2, RABL6, CCDC9, MLLT1, SLC4A1APP1, TNS4, HLA-DPB1, IGFN1, ZNF598, GPATCH4, B4GALNT4, RAB11B, STX4, ICAM5, KDM6B, TSLIG3C, BOP1, SFN, NHERF2, SNRPF,
UBE2SP1, PNPLA6, NDRG1, ITGA3, CPSF1, PPP2R5B, PTPN23, COA4, IER2, EHBP1L1, CCDC85B, FLNC, EIF3G, PC, REXO1, COL5A1, EPHA2, IL11, NOTCH3, ZNF703, ARHGEF1, LAMA5, MRPL12, PITPNM1, SCRIB,
GPC1, VEGFA, CRIP2, RPL3P4, PCOLCE, RP11-641D5.1, PLCB3, MAP1S, ITGB4, SLC2A4RG, TPM2, HSPB1, RPL13P12, SLC44A3-AS1, MARCHF4, CCDC12, LAMB2, PPP1R11, CAMTA2, MICALL2, RTL8C, LTBP3, PPP1R15A, CFDP1, SOX12,
JUN, FAM50A, LUC7L2, CD82, GGT4P, PPP1R18, PIK3R2, MEGF8, TNRC18, HSPA1A, PRKCSH, AHDC1, KMT2B, NUCB1, CTD-2132N18.3, AC011330.5, EGR1, RP11-958N24.1, PHLDA2, CAVIN1, SETD1B, CKB, LENG9, PACSIN3, CLIP2,
DLG4, CLSTN3, IPO7P1, UQCRH, AHNAK2, AGRN, CLDN4, CTIF, MYH9, PPP6R1, EIF5AL1, NCOR2, HDAC7, NDUFAF8, ARHGDIA, AURKAIP1, SETD1A, EHMT2, COL1A1, RTL8B, RP11-187C18.3, RRBP1, SSC5D, TNS2, AKAP17A,
PHC1P1, HSPG2, MAP7D1, NUPR1, RP11-804M7.1, GOLGA6L5P, ARL6IP4, PBDC1, GATA2, KRT17, NPDC1, MAD1L1, STUM, SPSB1, STX16-NPEPL1, RECQL4, SEMA3B, SUPT5H, TCIRG1, LDLRAD2, CDR2L, ZCCHC24, FKBP2, EIF4BP7, ZNF865

Down-regulated or lower (250):
AASDH, ABHD10, AC000367.1, AC096949.1, ACO1, AGAP10P, AK4, ANGEL2, ANKRD49, ARF4, ARL6IP1, ARPC1A, ARRDC3, ASNSD1, ATP11C, ATP5F1C, ATP5MK, ATP6V1A, ATP8A1, ATR, ATRAID, BARD1, BMP2K, BORA, BRIP1,
BZW1P2, C5orf15, C5orf34, CACYBPP2, CAPN7, CARNMT1, CBX3, CCDC126, CDC42, CDK1, CENPI, CEP192, CH17-258A22.4, CHML, CHORDC1, CLNS1A, CLOCK, CMC1, COPS2, COPS4, COPS8, COX7A2L, CPNE3, CPS1, CSE1L,
CSNK1G3, CTD-3138B18.4, CTSC, CUL1, CUL5, DARS2, DDAH1, DHX40, DICER1, DLD, DPM1, DPP8, DSCC1, DTL, DZIP3, EFCAB14, ELAPOR2, ERLIN1, ERMP1, FAM13B, FAP, FAS, FASTKD1, FBXL4, FBXO11,
FBXW11, FEM1B, FOXN2, GDA, GMFB, GOLT1B, GPN3, GPR180, GPX8, GTF2A2, GTF2IP4, GTF2IRD1P1, GXYLT1, H2AC19, HACD2, HAUS6, HIGD1A, HIPK3, HMOX1, HSD17B11, HSPA14, IER3IP1, IFIT5, IL6ST, INTS8,
IPO11, KBTBD8, KLHL11, LAMP2, LIFR, LMBR1, LRBA, LSM12P1, LUM, MAB21L3, MACIR, MAD2L1, MAL2, MAN1A1, MAN2A1, MARCHF7, MASTL, MAT2B, MBOAT1, MBTD1, MCMBP, MFSD1, MND1, MRPL13, MT-ATP8,
MTF2, MZT1, NAE1, NAMPTP1, NCKAP1, NDUFAB1, NDUFC1, NDUFV2, NECAB1, NEDD1, NEK7, NIPA2, NMD3, NR3C1, NRIP1, NSMAF, NUS1, ODR4, OPA1, OSGIN2, PDE3A, PDGFRL, PIGK, PLA2G4A, POGLUT2,
PPA1, PPAT, PPP2R1B, PPP6C, PPT1, PRCP, PRKAA1, PRKACB, PSMA3, PSMD12, PSMD14, PSMD5, PTGES3, PTGS2, PTPRJ, PTPRK, PYURF, RAB1A, REST, REV1, RGPD6, RLF, RLIG1, RNF138, RP1-99E18.2,
RP11-1070B7.3, RP11-452N17.1, RP11-463D19.2, RP11-490H24.5, RP11-561B11.2, RP11-611O2.3, RP11-651P23.4, RP11-872D17.8, RPL22L1, RPL39, RPS21, RPS27A, RSL24D1, RTTN, RWDD4, SAR1A, SCAMP1, SHLD3, SINHCAF, SLC16A1, SLC25A32, SLC30A9, SLC71A1, SLC7A2, SLC9A2,
SLITRK4, SMCHD1, SMG1P5, SNRPG, SNX13, SP4, SPCS3, SPOPL, SRP9, STAT1, STIL, TAB2, TAF1D, TBK1, TBPL1, TENT5A, TFB2M, THOC7, TIGD2, TIMCC, TMC5, TMEM107, TNFRSF11B, TNPO1, TRAPPC8,
TRIM16, TRIM16L, TRMT10C, TSLIG3B, UBE2B, UBE2N, UGT8, UQCRC2, VAMP3, VAPA, VDAC1, VPS13B, VTA1, WARS2, WDR36, WDR75, YES1, ZBTB33, ZDHHC9, ZNF12, ZNF138, ZNF451, ZNF484, ZNF770, ZWILCH

Study: GSE62678
